Gene list: LJP005 SKBR3 3H-TG-101348-1.11
Species: Homo sapiens
Database: Enrichr library LINCS L1000 Chem Pert
Set type: genes differentially expressed after treatment with a drug or compound
Resource: https://clue.io/

Up-regulated or higher (20):
- C6orf62 (chromosome 6 open reading frame 62)
- CLGN (calmegin)
- ASNS (asparagine synthetase (glutamine-hydrolyzing))
- CIRBP (cold inducible RNA binding protein)
- TXNIP (thioredoxin interacting protein)
- PSAT1 (phosphoserine aminotransferase 1)
- NEFL (neurofilament light chain)
- QPCT (glutaminyl-peptide cyclotransferase)
- SLC25A36 (solute carrier family 25 member 36)
- SRSF7 (serine and arginine rich splicing factor 7)
- GARS1 (glycyl-tRNA synthetase 1)
- PRUNE2 (prune homolog 2 with BCH domain)
- SLC25A14 (solute carrier family 25 member 14)
- PCSK1 (proprotein convertase subtilisin/kexin type 1)
- PNMA8A (PNMA family member 8A)
- TGFA (transforming growth factor alpha)
- DDIT4 (DNA damage inducible transcript 4)
- SRRM2 (serine/arginine repetitive matrix 2)
- IKZF1 (IKAROS family zinc finger 1)
- MICAL2 (microtubule associated monooxygenase, calponin and LIM domain containing 2)

Down-regulated or lower (43):
ADIRF ALDH3A2 ANPEP CBR3 CCL2 CCN2 CD9 CSTA CXCL8 EFEMP1 FBXO21 FGFR2 GAS1 GBP1 GJA1 GREM1 HBB IER3 KCNN4 KRT13 KRT15 KRT18 KRT8 LIMCH1 LY96
MAGEA3 MAGEA6 MPZL2 NFIB NQO1 NR2F1 PBX1 PLEK2 RFTN1 RIN2 S100A2 S100A9 SERPINB5 SOX9 TACSTD2 THBD THBS1 TM4SF1
